Organism: Homo sapiens
Source: Harmonizome dataset NIBR DRUG-seq U2OS MoA Box Gene Expression Profiles
Set type: drug perturbation
Association: gene-drug perturbation associations by differential expression of gene following drug perturbation
Measurement: gene expression by RNA-seq

Increased expression (349):
CDPF1, SH3BP4, CCND2, ITM2C, SAV1, CITED2, NNMT, RPL37, AVPI1, RPS2, RPL19, SERF2, TM4SF1, RHOF, PARD6G, SAA2, ATF4, GNG11, BCL2L1, TOLLIP, RACK1, GDF15, TIMP1, FTH1, INSL4,
CSNK1E, FBXW5, KISS1, NUPR1, ID3, OAS1, LEFTY1, MYL12B, SQSTM1, RPL26, CYSTM1, SMIM29, MXD4, RPS19, ID1, TXNRD1, PEX39, GIT1, MPG, HSPA2, WASF2, MIB2, NME2, GPR176, YTHDF2,
FUCA1, RHBDD2, PTPRK, CDIPT, NFKB2, CD63, BAG1, NOP10, EEF1D, RPL36, ATP6V0B, KRT18, NR4A1, RPL12, ATP6V0E1, RBM4, MAFG, SYNGR2, CSTB, TPSB2, RPL4, ZFAND3, SLC3A2, RPLP2, AOC2,
FST, ZMAT3, EPHA2, RPL15, EIF3D, PHLDA1, DMKN, RPL29, AKR1A1, NPC2, NINJ1, ITPRIP, FOXO1, MFAP5, TMEM225B, RPS15, RERGL, ZNF530, MCRIP1, HDAC5, PPIB, LTBR, CREBRF, C8orf33, TRPT1,
HLA-E, TRAPPC6A, RPLP1, TUSC2, KCNH8, HEBP1, RPSA, DPP7, PHC2, LYPLA2, UBXN6, RPL35A, WIPI2, TMEM101, DALRD3, HUS1B, SLC25A38, RPS18, ABTB1, RPL11, TNFRSF14, DCAF7, COX6A1, HRAS, FRG2C,
TGFBRAP1, TSTD1, AIG1, RPL18A, MSX1, COASY, ADAP1, TMEM52B, KHDRBS3, PLEKHB2, AMDHD2, TMBIM1, SLC38A1, NDRG1, CYS1, CD82, MUC2, GOLT1A, CLTB, GRAMD1B, INPP5K, CCDC92, CD59, MRPL13, UBA52,
RPL38, NPIPB13, CCN2, WBP2, TMEM134, CLEC11A, CDKN1C, AUP1, CEBPD, TOMM20, FBXO32, DCDC2C, BMP4, YPEL3, PRKG1, NFKBIE, CSNK2B, RPL13A, YBX3, NPDC1, SMOX, KIFC3, MAFF, IGFBP7, GAB2,
MIMS2, OGFR, AURKAIP1, SAT2, APH1A, HMOX1, EXOSC4, FBXL6, DDOST, PLA2G15, PRDX5, TLE5, DYNLT3, MZT2B, ACD, PPP3CA, HAGHL, RPL22, PFDN5, RSL24D1, CBARP, ITCH, CHTOP, SLC25A39, UBTD1,
RPS10, MYL12A, TSC22D3, EEF1AKMT4, NME1-NME2, SGSH, UNC119, LTB, HOXA5, RPS27, HEBP2, MCAT, ATP6V1E1, MAP2K3, RPL31, SYPL1, VPS37D, SDC4, ZNF219, PPP1R16A, CMBL, SLC2A3, CCND1, RPL35, KLHL24,
CRK, DAZAP2, NMRK1, MUL1, PIP4P1, GREB1, NBPF10, CYP4F2, ARL2BP, F2R, RPL3, LRRC41, TANK, NDUFV2, SLC48A1, RNF145, LIMCH1, DEXI, SBSN, RPL7A, NDUFAF3, INF2, SOD2, RPS4X, EAF1,
PDPR, SMIM26, RELB, SMIM1, TMEM132C, EIF3F, LSM11, ACTA2, PPP1R15A, BET1L, TNFAIP1, CORO1B, NBEAL1, TSC22D4, BAZ2A, COMTD1, DUS1L, TSEN15, IL10RB, CST4, HMGCL, RRAGC, SLC9A8, TEAD3, PAEP,
RNFT2, ZNF420, TPD52L2, RPL30, OXLD1, PSMB8, ZBTB20, CTSD, IFITM2, FAM167B, TP53I3, MYBL1, SELENOS, ISG15, YKT6, ARL14EPL, FAM174A, FDXR, SPSB3, ADGRG6, RNPEPL1, RWDD2A, TSSK3, ATP6V1G1, PXMP4,
EMILIN2, CHMP1B, TMEM219, HSD17B14, NEDD4L, ITGA3, IKBKB, TMSB10, ZNF593, RAB3IL1, FAU, PPP1R35, EIF4EBP2, SPATA20, NQO1, NAPSA, TPRA1, ZNF226, MLYCD, TRIR, TNF, ENDOV, RNF31, NOP53, MYL6B,
ZNF221, SAMD4A, ERCC1, C1orf50, NKIRAS1, IMP4, ZNF32, RPL36AL, SMDT1, ST6GALNAC4, MZT2A, HMG20B, TSC1, KLF2, GABARAP, RAB40B, EIF3L, MYCT1, SLC12A9, LRRC23, UST, CEBPB, LEMD2, CNPY2

Decreased expression (1983):
DHRS2, RRM2, HNRNPD, TPM1, REXO2, PDXK, TPI1, CCT7, AP1M2, PDLIM1, PRDX1, ACTG1, CENPM, JPT1, STMN1, TUBB, PTMA, UQCC2, APOBEC3B, TUBA1B, KIF4A, RBM3, SRSF2, HNRNPAB, SERPINE1,
HSPB1, HNRNPDL, PFKP, CLPTM1L, SRSF7, PFDN1, ENO1, NDUFAF8, EDN2, ECHS1, TUBB4B, CSE1L, CAPN2, PRPF8, HSP90AB1, KRT75, MCM3, EIF4G2, HEXIM1, NUP188, CPA4, TBCD, CLDN4, KRT80, PCLAF,
MTHFD1, COL16A1, HNRNPA2B1, CNN1, FHL2, PSMD2, RRM1, COL1A1, MAGED1, DTYMK, SERPINH1, COTL1, TFDP1, CMSS1, PHLDA2, ATP5MC1, MCRS1, MYEOV, CYCS, AKIP1, SMARCB1, PIGW, NF2, ASL, DYSF,
ANXA2, CHD4, GLS2, NAP1L4, TNS3, PSMC3, PPP1CC, SRSF3, SLC25A21, LSM7, DNAJC9, PSMD8, MICOS10, SARS2, ANP32A, PSMD3, PDZD2, CALB2, EIF6, JADE1, GINS2, KTN1, EIF3B, MARCKSL1, ANLN,
NES, TMSB4X, GNB1, MTG1, MELK, MTHFD2, CAMK1, BIRC5, CDC45, DNMT1, DNAJB1, UBE2C, HSPA8, PDLIM7, CDCA4, ITGAE, KPTN, HNRNPK, EDARADD, RPL22L1, ESPL1, CBX5, NUDT15, ADGRG1, JPT2,
TMSB15B, CHLSN, YWHAH, SCCPDH, ANP32B, ESYT1, SNX7, LOXL1, JUND, TUBA1C, DNAJC8, POTEF, USP39, CALR, CALM2, NOP56, PFN2, PCBP4, FAM20C, SH3BP5, HDGF, MAGEA4, MYH9, PCIF1, ATIC,
CCDC80, TUBB2B, CS, SF3B5, ACKR3, CCNI, PPP1CA, DPYSL3, HCFC1, LFNG, YWHAQ, RCOR3, RBM28, NELFCD, TRA2B, ITGAV, ADI1, LDHA, MAP1B, HSD17B10, CENPX, GLRX3, SIVA1, CHMP7, CLU,
PTOV1, SERBP1, ANP32E, JUN, BABAM2, MUSK, XRCC6, LOC102724023, PPM1G, ANAPC5, DPP3, PGK1, FADS2, HSPD1, KRTAP2-3, DENND5A, CCT4, PMF1-BGLAP, ERG28, ATAD3A, RING1, TLN2, TFRC, NEDD8, TAGLN2,
PGRMC2, SOAT2, CREB3L1, CCDC167, POLA2, UBB, NCF2, RABL6, SFPQ, ANAPC7, COA7, XPO5, SPARC, LARP6, CKAP4, LAGE3, TPR, EIF2B3, IPO4, USP5, COMMD4, TUBG1, RRP36, NDUFA9, PPIE,
DYNLL1, FOXP1, KPNB1, IL31RA, SUMO2, OIP5, MAB21L4, NTMT1, IBA57, TUBGCP2, CAMK2N1, NDUFS2, MPC1, MCM7, CCNE1, NHP2, POLE4, CA12, AURKA, LIMS1, PDPN, CSNK2A2, AP2M1, RPS27L, MRPL48,
L1CAM, SMIM7, CDK4, VPS72, RAN, DHX57, PEF1, SERPINB6, AP2S1, XPO1, NPPB, LUC7L3, SNRNP25, SRP9, TAF6, DTD1, FASN, ATAD2, CRABP2, RUSC1, RIOX1, TAFA5, LMAN2, FGF1, LOC112694756,
SPC25, ANXA8L1, VPS51, MAGED4B, MRPS7, C1orf122, TRIP13, CKB, CCL26, ASPHD2, MEPCE, NPTN, VPS45, ILF2, KLHDC4, PTRHD1, CDC6, LINC02762, PKNOX1, SLC12A7, PHF19, PSPC1, PSMA4, SF3B3, SDHD,
MEA1, MATR3, HMGCS1, MTHFD1L, MAPK14, VCP, TMED1, TIMCC, LAPTM4B, SNRPA, TCEAL2, PDIA6, SCLT1, THY1, PI4KA, TUBB2A, IDH2, TUBGCP3, ANAPC15, PARP2, RBX1, GDI2, DNAJC5, RNASEH1, RAB7B,
PARK7, ZW10, EDIL3, GOPC, PKMYT1, HAPLN1, TMED9, ELOVL5, THOP1, CALM1, HNRNPA3, POLR2E, GTF2E2, C1QTNF2, FAM20B, HACD2, PCCB, POLR3C, FOXS1, KLK6, SPPL2A, TGFBI, SOX12, PRR5L, XRCC5,
HSPA5, NPPC, LBR, RNF103-CHMP3, MN1, MRPS11, EIF3I, TRAP1, KANK2, GLB1, RBBP7, FUS, CDCA3, TNNT1, TCF25, KIF11, GSN, U2SURP, GALE, KCNJ3, NPM1, XPOT, PIEZO1, NUBP2, MYBL2,
SYNGR1, GSTM4, CLSTN1, STOML2, BEX3, EIF2S2, TOP2A, ATP5PF, PSMA1, HR, LMCD1, VAMP1, CLTCL1, RAB34, HYAL3, NOMO2, INPP5J, IMPDH2, TUBA3C, POLR2F, MRPL57, POLD1, EHBP1, MCM6, CRELD2,
PDZD11, GSTM3, FIBCD1, DYNC1LI1, DHX9, FKBP9, PDLIM3, URGCP-MRPS24, SAE1, GLIPR2, DNLZ, IDH3B, DYNLL2, MFAP2, TRIM28, UBE2I, SARDH, NT5DC2, MYH10, TTLL10, TMEM141, CSDE1, EEF1A2, MTA3, E2F1,
TPGS2, DHCR7, PAF1, CCT2, DCTN3, TCF7L2, MSRA, UQCRC2, FBXO5, STAB1, LCTL, ESCO2, PSMC5, AKR7A2, FKBP4, CAVIN1, ATAD3B, RFC2, UBA2, SPSB1, PRRC2C, GADD45B, KRT34, MAP3K7CL, CYREN,
SWI5, SKA2, CHD1L, OBSL1, HNRNPA0, MYCBP2, KIF5B, HAUS4, POMT1, ANAPC16, HAPLN3, HNRNPU, HOMER2, METRNL, HYAL2, MYRF, CCDC34, APOL1, SRSF1, SYNPO, ERBIN, PTGES3, EIF4E, DMAC2, PRPF19,
MRPS10, SNRNP200, HOMER3, RECQL5, SNX24, DDAH2, BAIAP2, SRRT, MCAM, DNAJC7, TUBA4A, ARHGEF40, PDLIM4, NREP, PPP1R13L, CDK1, ALDH18A1, EDC4, COA3, SENP1, DBNL, ENO2, NDN, TUFT1, ACOT7,
CDKN2C, ARL2, EIF3C, TEAD2, TWF2, ZC3HAV1, TPM4, RRP12, HDHD5, NPM3, HERC2, PGM1, GGA3, QSOX2, LTBP3, TIMM8B, IVNS1ABP, PBK, DDX46, DDX24, TENM3, CKAP5, UQCR10, ARHGAP11A, MCMBP,
WNT5B, GLG1, TRIM33, COPS6, GFM2, FSTL1, TK1, EIF2S3, NOLC1, LANCL2, CDKN3, YARS2, CNPY3, BUB1B, QPRT, NRDC, CTSC, MTCH1, CRYAB, DOCK2, FOXO6, WDR18, MAP4, MRGBP, EXOSC7,
CNN3, SDK1, SVIP, B4GALNT4, EIF4A3, SET, PLCXD1, SSBP2, EFNA1, PSMB5, DENND4C, ACADVL, CENPO, NUP62, HMGB1, DNAJB2, ALDH7A1, MBOAT2, MAT2A, ARHGAP10, SEM1, RUVBL1, ARL4C, TECR, DEF8,
PCDHGA1, ROMO1, LHPP, MFN1, CTXN1, APMAP, WASHC5, PRKCA, PAFAH1B3, ATOX1, DUSP9, GSTZ1, CANX, RHOQ, DNASE1, PHC1, SH3KBP1, FTSJ3, BZW2, CMTM3, TIAM2, TSPAN5, TRAPPC1, LRPAP1, MYDGF,
CDCA8, IPO9, PHF13, TARBP2, POLR1B, DCTN1, TRPC4AP, FXN, RFTN1, USP11, FEN1, TCP1, NOL9, DPEP3, ARRB1, VDAC3, OLFML3, PAPSS1, UPP1, AEBP1, RAB20, SCD, DDX11, PARP1, FXYD6-FXYD2,
NCAPD2, ALG12, GTF2H4, RTN4R, TRIM3, TYMS, SF3B2, MYO1B, RBM8A, SAMD11, GSDMD, HIRIP3, ITGB3BP, PACSIN3, EZH2, FAM171A1, MTHFD2L, AP3S1, HPS4, SPTAN1, DEK, HSPBP1, FANCC, C22orf39, YLPM1,
DCBLD1, PPP2R1B, TTC7A, RGS12, DNAJA1, SDC1, NUCB2, RAP2B, ZNF511, PMPCA, UBE4B, TRAK2, PHLDB2, OXSR1, SF3A1, THRB, CLSPN, MANF, PRKDC, METAP1, INTS7, CBX3, ATXN7L2, LUC7L2, NDUFB1,
LUC7L, IPO5, ENC1, HAUS8, VRK2, CHURC1-FNTB, NDUFB10, PTCD3, TUBA1A, TACC3, RAB43, NASP, STEAP3, RABIF, ZMPSTE24, SLC39A11, EHD4, GPN2, HIRA, HAX1, NDUFB2, MAP3K4, CD320, XRCC3, SMYD3,
DUS2, STRBP, XPO6, OTULIN, LRRC14, PRNP, EEPD1, CTR9, PLSCR3, CINP, ALDH1L1, MRPL16, SUPT16H, VEZF1, AMIGO2, TPMT, ZMYM4, PLCE1, HSP90B1, SSC4D, HMGN1, GFPT1, FOXD1, RAB3B, PSMB6,
HSP90AA1, BBS7, ASMTL, KCTD9, ABCD3, SH3D19, ABCC5, AKT2, PGAM4, BZW1, PPP1R7, CDA, FAT1, ARFGAP2, SELENOT, CBX1, WDR76, SSRP1, MMP14, PRMT2IP, SHC2, ARF5, ARF3, RNF187, METTL22,
RAB11FIP4, MCM10, ACO1, PSMD4, SMNDC1, TENM2, TMX1, TTF2, TBCB, STRA6, GGPS1, MRTFB, NDUFAB1, GKN1, CHCHD2, RBM39, CCT5, CTCF, GPN1, DNAJA4, FADD, SSH2, DIAPH3, TGFB1, NEDD4,
CDC20, ZNF467, NDC1, LPIN1, AKR1B1, ERH, ANO2, RCAN3, PSMD13, COX7B, SMARCC2, BMS1, UBA1, SEMA3B, COPB1, IMPA2, CD70, COQ5, SAPCD2, NUCKS1, ATP11A, DKK3, PPP4C, TEF, GP6,
FOCAD, HSPE1, BCLAF1, RARRES2, NRSN2, POLR2L, ZNF473, EP400, MRPL30, DARS2, SUN3, CCDC85B, ZBED11, TIMM17B, ABI3, SNRPB, SAC3D1, STX2, CLNS1A, FRMD6, SHCBP1, MYO18A, TNS1, AGO3, STAT1,
SDHA, DCAF16, SEMA7A, SNRPG, HEATR1, UXT, PPP1R8, ARID1A, SLC25A26, POLR1A, GLI2, DRC10, MPP3, PMEPA1, FHOD1, PROC, NOL12, PLAT, NONO, MSH2, SRFBP1, OGG1, EIF4A2, TRPM2, PARVB,
LACTB, NCAM1, DDX19A, WNT11, OXCT1, SMAD6, TNNT2, ELAVL1, RNF40, CDC42EP3, C1orf53, APLP1, CCNB1, SPAG7, BTBD10, TGM2, TUFM, PKN2, ACOD1, IMMT, PNPT1, HACD3, RPS28, JAM3, HENMT1,
DCTN2, SP8, TCEA2, COL5A1, VPS35, CABIN1, DLGAP5, CBX2, CIRBP, PPIL1, MALT1, GALNT17, NDUFB3, MOV10, NEMP1, LAS1L, ADORA1, TMPRSS4, AOPEP, DUT, S100A2, QTGAL, CALU, SNRPC, ARHGAP19,
HNRNPA1, NCOA5, MEMO1, PRXL2C, TMEM37, MRPL32, COA1, MYL6, ANGEL2, MPV17, YWHAE, MOGS, FOLR2, KCNK1, TMEM230, FDPS, ASAP1, NUDT11, RHOBTB3, DENR, DCTPP1, LRRC59, TFCP2, TMCC1, WDR90,
MBD5, PIGO, RIPK2, POLR2J3, RBM6, RTL8C, POLE, NCKAP1, SLC15A4, ATP9B, MAPK1IP1L, SRGAP2, PLK1, ARHGEF10, BCOR, TWF1, CENPF, SRSF9, HLA-F, TRRAP, UBE2J1, C4orf46, ITGB1BP1, SLC35A4, HOXC9,
PTS, CDK2AP1, AURKB, SPIRE2, HADHA, MICALL2, MYO9B, PEAK1, FIBP, BCL7B, RTF2, FAF1, MAPK12, PSRC1, PRDX2, HRCT1, EVL, DROSHA, CAMK1D, MUC4, PMM1, CSRP2, BCAT2, LZTS3, NUP214,
CCBE1, ZPR1, PKIB, TNIP2, SART3, PSME4, PLP2, MAPK9, APOLD1, MRPS6, CFDP1, KDM1A, DELE1, MED16, ABCB8, MICOS13, MRPL52, FSTL3, MSL1, PRDX3, LAYN, RARS2, HNRNPC, ERC2, SDHB,
CIC, GPC4, MGMT, PHTF2, DKC1, MRPL40, IL11RA, STXBP6, EBNA1BP2, SLAIN2, ELFN2, PGM5, FAM50A, ABHD12, HSDL2, RRP1B, DDTL, TRIM58, ATXN10, SEMA3C, SOD1, PMVK, WDFY1, HDLBP, KIAA1671,
POLE2, USP7, SHB, SSNA1, S100PBP, FAM47E-STBD1, SDC2, HAUS1, EPB41L2, CENPN, C18orf32, SACK1D, USP37, RNF34, COX14, UBL4A, DDB1, SUB1, SCRN2, NCS1, NUP85, TCF7L1, IFI27L2, CDC123, CEP78,
TXNDC5, BLMH, TEFM, KRT33B, KATNAL1, LOXL2, CAPNS1, STAC, DHX40, NCAPG, PSD3, PLOD1, CCT6A, WDR41, THOC5, UAP1, SRP14, FARSA, AMMECR1L, PDGFRB, SF3B1, NDUFS7, KHDRBS1, WBP1L, ILF3,
RCC1L, DHX15, MLF2, AHNAK, KIF15, ITSN1, FAM111A, SEC24D, PHKB, ALKBH3, SDR39U1, PSMD1, PPT2, BOLA2B, SLC71A2, DCHS2, PLEKHG3, IMPDH1, PCBP1, DDX3X, SMG9, AHSA1, VANGL1, ALG8, SVBP,
FOXRED1, LDLR, CNPY4, TBC1D24, LAP3, KDM5A, DDX1, TMEM109, GZF1, LONP1, SNRNP70, AGPS, AP3M2, ING5, GRWD1, TMEM106C, PTPN2, ECH1, ANAPC11, PPP4R3A, SSX2IP, MRPL17, CDCA2, PNMA6A, GPBP1,
FZD2, PPP1R9B, DGCR6L, MRPL12, VCL, SMPD2, GPHN, VPS35L, OLA1, PML, MRPL23, SUPT5H, ATP8B3, ST3GAL2, NTPCR, DNM1, N4BP1, CENPS-CORT, SREK1, BABAM1, GTF2F2, SMC1A, IDI1, PPP2R5D, CRYBG2,
KRT10, PIMREG, CPNE2, DAAM2, PIK3R3, SYTL2, DYRK3, SCFD2, MAPK8, TRMT61B, USP48, CHCHD6, WWC2, UBE2V2, SYTL4, ZMIZ1, CPA5, EXOC3, FASTKD2, PPP1R2, TCF19, COPS3, CTBP2, NCBP1, MRPL19,
RBM15, KAT5, TRO, FAABTP, CYB561A3, POP7, DUSP16, TAF7, CNDP2, SLBP, PPWD1, GFM1, ADAMTS6, EPB41L3, EIF4EBP1, MED24, REV1, DCHS1, HDDC2, ADNP, SPCS1, SRSF5, TCAIM, ASCC1, COIL,
ADSL, FSCN1, BOP1, ERO1A, IDH1, HAUS7, MSH5, TRIM7, MRPS9, RIPK1, SEPTIN2, TIMM29, NARS2, UNK, SEMA4C, NSFL1C, ZSCAN29, OSGEPL1, PLPP6, PPA1, SETMAR, TCP11L1, GLCE, UQCRC1, MAGED4,
MTREX, MRTO4, SEPTIN7, CRKL, GMNN, BUD31, KCNMA1, NAA38, CYB5A, RPN1, GFPT2, GALNS, SLC25A10, SMARCA4, CAMK4, PRKRA, ZNF770, MKI67, SCHIP1, UCK2, HNRNPL, KANSL1, SCO2, NXPE3, ARL4D,
SSB, TDP1, EPC1, DNM1L, TOP1MT, ABHD16A, SMTN, NEK6, SRR, SEPTIN3, CHMP4B, EPHB2, FAM229B, SIK3, SEC22A, YWHAG, ANO6, LRRC49, FKBP5, ANKS6, POLGARF, AHNAK2, LMO1, FAM171A2, RUNX2,
INTS9, PPIC, MBLAC1, PTAR1, CKLF-CMTM1, VPS16, SHOC1, POLR2C, SNTB2, HDGFL3, UBE2D4, KCTD6, PTK7, PQBP1, CHST6, EIF2S1, PUM3, GSPT2, CHRNA4, NAP1L1, CDK5R1, SIRPA, CEP55, KPNA2, ASDURF,
CGREF1, ARAF, MRPL58, S100A3, IGSF9, C1QTNF12, FSD1, FTSJ1, TROAP, P4HA2, COX7A2, TXNRD3, DCXR, GTSF1, MINDY4, NBPF1, LRIG1, IL17RA, KANSL3, TRIM6-TRIM34, DOCK5, AKT3, POLR2G, FJX1, LMAN2L,
MAFA, WDR77, HJURP, CTPS1, ICMT, CDR2L, NSMCE1, INHBA, WWOX, CYTH3, SRMS, SEC14L1, TELO2, DHX35, ALG14, PTGFRN, BRD2, TRIP10, MSH6, UBAC1, TMEM179B, MBD4, EMB, SLC19A1, SHROOM1,
ARMH4, SUV39H1, SBDS, TIMM13, SNUPN, SHQ1, HNRNPM, POLR3D, LIN9, PFAS, STX8, SEL1L, YME1L1, NADK2, CAPZA2, ASTN2, SURF4, ZDHHC7, ITPKA, PKM, LRP12, WDHD1, ATP5F1B, SMARCC1, MVB12A,
ELOVL6, SLC38A2, ENGASE, MTFP1, PLEKHG4B, TECPR1, TUBB6, RPAP1, ZBTB42, NUDC, MZT1, QDPR, SND1, SFMBT1, SPTB, UBE2T, USP1, NDUFB9, NOC3L, KDELR2, IPO11, PCBD2, ZSWIM4, UBAP2, PHGDH,
NDUFA10, HBEGF, INTS1, BAIAP2L1, CARMIL2, CARNMT1, TP73, ZNF507, TAOK1, DTL, CEP85, NFIB, PUSL1, S1PR3, COX8A, LONP2, PARP3, ORMDL3, PTPN3, KRT81, SMARCA2, PSMB7, PSMG1, RBL1, PDGFRL,
GPC1, LRRC20, RNASEH2C, FBXO9, NME4, ALDH3B1, TPX2, NRP1, AHI1, UBE2J2, HDAC8, MICALL1, MMS22L, VDAC1, GINS3, GPATCH2L, PLEKHJ1, TOPBP1, BAMBI, ABI2, MASTL, SIN3B, TXN2, GPRASP2, ERVK3-1,
WDR5, OTULINL, MAGEA1, KANK1, TTLL12, VIM, PITPNA, COQ9, TANC2, DCUN1D5, LOXL4, DYNLT1, DLK2, SFXN2, ECI2, TMPO, ALDOC, BCAR1, GLRX5, GTF3C6, TAF8, EIF5AL1, PTPRN, PSME3, PLAUR,
MRPS25, PPP2CB, PTGR1, DOCK6, DTD2, COL18A1, SMAD4, RTCB, THOC2, CASKIN1, RMI2, ABHD14A-ACY1, STXBP2, PRAME, SMPDL3B, KATNBL1, STARD7, ADAMTS1, SDF2, EMP3, DENND5B, EPC2, ZMYM3, REM2, FKBP3,
TMEM106B, MRPL14, ELP6, IL7R, ENDOD1, CDAN1, THOC7, G2E3, VAT1L, AKAP12, LZTS1, ATPAF1, HSPH1, CHAC2, CMAS, ERI3, IGHMBP2, MMP24, SUGP2, UBTD2, PGCKA1, PIAS3, UTRN, NPEPL1, HOXC11,
UNC13D, CENPE, MPDU1, SRPX2, ALMS1, SCX, STYXL1, GPX1, TRAPPC12, DNAAF5, TMEM200C, MED12, ENAH, PXMP2, FAM114A1, CRIP2, DGCR8, PLEK2, TPST2, CUL2, PTPMT1, COPS4, U2AF2, HSH2D, CCDC32,
BRICD5, TMEM63A, MFSD2A, U2AF1L4, NT5C, MACF1, IQCC, NLN, TMEM165, PTGES2, FANCA, ADIPOR2, MTFR2, FLNA, LAMA5, C9orf78, PFDN2, FAM216A, ALDH9A1, GPSM3, UQCC3, PDE4DIP, ANKRD2, NDST1, SAP130,
TRIAP1, BCKDK, RAD23B, TMEM51, PLAU, EMP2, NCAPH2, DVL2, DBN1, MAP2K2, PRPF4, PUF60, HADH, CDCA5, SGPL1, DLG1, BOD1, GAS2L3, RAB3GAP1, MFNG, REST, HSPB8, BOK, SMIM12, STRIP1,
ACSL1, PPDPF, HGSNAT, POFUT1, AKAP8, ABHD17B, GSG1, HEXD, NPRL3, SPATS2, PRPF40A, NIPBL, FIG4, SMC6, ATP5PO, FAHD2A, CLCC1, KNOP1, ZSCAN2, PPP2R2C, CEP76, ERLIN1, UEVLD, TMEM138, MAOA,
BICD1, ARPC2, LMBR1, GNAS, NRGN, MCU, STAMBP, COPZ1, NUSAP1, TUBGCP4, NOC2L, VOPP1, AP1G2, TAF15, TBC1D12, ATF6, MDN1, PTPRM, COQ2, MMP23B, ZCCHC8, HUWE1, CBFB, TGOLN2, RASGRP2,
FKBP1B, BEND7, NANOS1, POMGNT2, ARID1B, SWSAP1, SCPEP1, RPS17, ZWILCH, NSD2, HMGB2, OTUD3, KIF1A, LTO1, AXL, CCDC88B, MRPL47, DNAJB5, CECR2, RAB15, POLD2, NRDE2, EMC10, MRFAP1, EIF5,
AMPH, OCRL, TEX2, RHBDL3, SPRED1, MYCBP, SQLE, GNPTAB, ORC6, PCID2, ZCCHC3, EIF4ENIF1, UBE2G2, C1GALT1C1, PPIP5K2, L3MBTL2, OCLN, PDE4A, DTNA, TMEM245, MRPL18, RAP1A, RIPOR1, ALG9, CCDC25,
MORF4L1, MPHOSPH6, KIF20A, SMARCAD1, TCEAL6, AK1, KDELR3, NOMO1, MAGT1, TIMM10B, PBDC1, RARG, RPIA, PLAC8, RFX2, RNF26, KEAP1, DDX6, RAB31, ZFP36L2, STUB1, NCAPH, CDHR1, ENSA, C8orf88,
FANCD2, ACOT8, GMPS, NICN1, TRMT5, MAGEF1, LMNA, COL9A2, GABPB1, LRRC1, SMYD2, RECQL4, SLIRP, ERCC6L2, EID1, MTCH2, RAD51, TCHP, HMGCR, RPS19BP1, SPAG5, DONSON, TMX3, PITPNB, RNF115,
PHKA1, DRC11, TSLIG3A, ACSL3, ZC3H15, LTV1, COX6C, GJB3, SLC25A1, TOMM7, ZNF689, SEC13, HMMR, GSKIP, CDK5RAP3, C12orf57, MICAL2, RTL6, NME7, PLEKHG4, ZNF514, SUV39H2, CFH, DHRS4L2, TRIM44,
SLC16A2, PDXDC1, SEPHS2, LSM6, TAF5L, INO80C, UBA3, CRTC3, WDR59, TMEM68, UBR5, AUNIP, EIF2B4, CENPH, NT5C3B, BOLA3, ELF4, RMND5A, TENT4B, MLPH, MAML1, CCDC3, ACTR10, NAA10, SMCO4,
SSR2, SGSM3, IFT88, COMMD9, PAFAH1B1, IRF2BP2, GNB4, LAMC1, BTF3L4, TRAPPC9, ALPL, C14orf132, ACTN1, NCOA1, POLR2H, MUS81, ZNF367, RAD54L, ROGDI, SEC61A2, SAFB, UBQLN4, BCL11A, SLC71A1, PFKFB4,
SPG7, RBM26, R3HDM1, SOX18, MED15, CUTC, SF3A3, MPP2, SMC5, RBM38, MFN2, VAPA, TAX1BP3, HSPA14, RTN3, MNAT1, ATF6B, AZIN1, PECR, SGCB, CDC16, ANXA7, CEP170, DHX29, ATXN2L,
FUCA2, ZC3HC1, ITGA7, MOXD1, MDFI, NPHP1, ARFRP1, CEP250, BARD1, ENTPD4, NEK2, SNX21, NIT2, ADGRA2, CASTOR1, PHF23, SPTY2D1, HNRNPH3, SUN2, TMEM203, LRRC8A, ATP5PB, ZHX2, RAP2A, ZNHIT1,
FRAS1, TMSB15C, COG2, GSTO2, BCAP29, ORC5, CAPZA1, SPECC1, PTPRF, RANGAP1, NIPSNAP3A, CREB5, COX20, CSRP1, WDR33, SEC61B, RAB27A, CGB8, NMT2, ATF3, WLS, RBM17, IGSF3, BORA, MCUB,
ADAM10, SIAH2, JAZF1, MED27, RTKN, UBE2N, PIF1, CAND1, MRPL20, CEP128, WDR46, MXD3, RAB28, PHB2, UNC45A, PRICKLE2, ZNRD2, PPIA, RBMX, ADPGK, KDM1B, DDX5, GNPNAT1, SPOCD1, EIF2AK2,
SNAPC4, FGF21, GAR1, CHUK, GPAT3, TLK2, VTA1, COL3A1, SKP1, COMMD8, DDB2, UNG, ZNF83, C19orf81, RPS6KB1, RBM27, ZNRF1, RTN4, KYAT1, TMEM131L, BMP1, SREBF1, CHST14, NDUFS1, PTPRG,
PTDSS2, KCTD15, TRIO, UXS1, PDP2, SNAI1, HSD17B8, PCMT1, MON2, MEX3A, MVB12B, BLOC1S6, CACNA1H, DEPDC1B, POLD3, CTDSPL, GTF3C2, PDIA3, EMG1, PPP2R5B, SDHAF2, MARCO, KLHL12, ZNF513, NAT10,
PTN, ADAM19, PRKAR2B, HAT1, KCNN1, PLEKHA5, MPP7, KLHL18

Gene list: BD-96-HO33_1uM
Dose=1uM, 3-(4-Chloro-benzenesulfonyl)-1-(3,4-dimethyl-phenyl)-imidazolidine-2,4-dione, Known Chymase inhibitor targeting CMA1 (Novartis, 10407325)
Link: https://pubchem.ncbi.nlm.nih.gov/compound/10407325
